# CPC006 HEPG2 6H-auranofin-10.0

Organism: Homo sapiens
Source: Enrichr library LINCS L1000 Chem Pert
Set type: genes differentially expressed after treatment with a drug or compound
Resource: https://clue.io/

Up-regulated or higher (92):
- GABBR2 (gamma-aminobutyric acid type B receptor subunit 2)
- CYP2E1 (cytochrome P450 family 2 subfamily E member 1)
- ZRSR2 (zinc finger CCCH-type, RNA binding motif and serine/arginine rich 2)
- ATXN1 (ataxin 1)
- ZFAND5 (zinc finger AN1-type containing 5)
- TM9SF1 (transmembrane 9 superfamily member 1)
- PTMA (prothymosin alpha)
- APMAP (adipocyte plasma membrane associated protein)
- FZD9 (frizzled class receptor 9)
- ATXN2L (ataxin 2 like)
- LOC145678
- TMT1A (thiol methyltransferase 1A)
- MSX1 (msh homeobox 1)
- ZSCAN2 (zinc finger and SCAN domain containing 2)
- SLC26A1 (solute carrier family 26 member 1)
- MARS1 (methionyl-tRNA synthetase 1)
- ARHGAP19 (Rho GTPase activating protein 19)
- PRDX3 (peroxiredoxin 3)
- TAX1BP1 (Tax1 binding protein 1)
- GJB3 (gap junction protein beta 3)
- HAVCR1 (hepatitis A virus cellular receptor 1)
- COMMD8 (COMM domain containing 8)
- WASHC3 (WASH complex subunit 3)
- MLNR (motilin receptor)
- ALG12 (ALG12 alpha-1,6-mannosyltransferase)
- HUS1 (HUS1 checkpoint clamp component)
- ALDH3A2 (aldehyde dehydrogenase 3 family member A2)
- COPZ1 (coat protein complex I subunit zeta 1)
- C11orf71 (chromosome 11 open reading frame 71)
- CYLD (CYLD lysine 63 deubiquitinase)
- OPRM1 (opioid receptor mu 1)
- AKAP13 (A-kinase anchoring protein 13)
- SYTL2 (synaptotagmin like 2)
- SLC14A2 (solute carrier family 14 member 2)
- LMX1B (LIM homeobox transcription factor 1 beta)
- ZP2 (zona pellucida glycoprotein 2)
- HSPA1L (heat shock protein family A (Hsp70) member 1 like)
- ARSD (arylsulfatase D)
- CPD (carboxypeptidase D)
- GRK6 (G protein-coupled receptor kinase 6)
- CEP76 (centrosomal protein 76)
- ARHGAP22 (Rho GTPase activating protein 22)
- DDX31 (DEAD-box helicase 31)
- KIF18B (kinesin family member 18B)
- MPP3 (MAGUK p55 scaffold protein 3)
- BRD3OS (BRD3 opposite strand)
- GUF1 (GTP binding elongation factor GUF1)
- IFNW1 (interferon omega 1)
- PRPF18 (pre-mRNA processing factor 18)
- IL27RA (interleukin 27 receptor subunit alpha)
- TGM2 (transglutaminase 2)
- ZWILCH (zwilch kinetochore protein)
- IQCH (IQ motif containing H)
- PLPBP (pyridoxal phosphate binding protein)
- NR3C1 (nuclear receptor subfamily 3 group C member 1)
- ZSCAN18 (zinc finger and SCAN domain containing 18)
- CCND2 (cyclin D2)
- DMWD (DM1 locus, WD repeat containing)
- TCP10L (t-complex 10 like)
- IFNGR1 (interferon gamma receptor 1)
- CCDC30 (coiled-coil domain containing 30)
- HIC2 (HIC ZBTB transcriptional repressor 2)
- TFCP2 (transcription factor CP2)
- SRCAP (Snf2 related CREBBP activator protein)
- HSPH1 (heat shock protein family H (Hsp110) member 1)
- NASP (nuclear autoantigenic sperm protein)
- WSB1 (WD repeat and SOCS box containing 1)
- NR0B1 (nuclear receptor subfamily 0 group B member 1)
- MELK (maternal embryonic leucine zipper kinase)
- ZNHIT1 (zinc finger HIT-type containing 1)
- PLCE1 (phospholipase C epsilon 1)
- DICER1 (dicer 1, ribonuclease III)
- NPR1 (natriuretic peptide receptor 1)
- PRCP (prolylcarboxypeptidase)
- CEP72 (centrosomal protein 72)
- HTR5A (5-hydroxytryptamine receptor 5A)
- IGHM (immunoglobulin heavy constant mu)
- MRM1 (mitochondrial rRNA methyltransferase 1)
- ERVMER34-1 (endogenous retrovirus group MER34 member 1, envelope)
- DTNA (dystrobrevin alpha)
- ADSL (adenylosuccinate lyase)
- TBX10 (T-box transcription factor 10)
- NOX4 (NADPH oxidase 4)
- KERA (keratocan)
- OR10J1 (olfactory receptor family 10 subfamily J member 1)
- LAMB4 (laminin subunit beta 4)
- ZPBP (zona pellucida binding protein)
- ZNF93 (zinc finger protein 93)
- DTX2 (deltex E3 ubiquitin ligase 2)
- COCH (cochlin)
- ZNRF4 (zinc and ring finger 4)
- ZNF10 (zinc finger protein 10)

Down-regulated or lower (97):
- B3GNT3 (UDP-GlcNAc:betaGal beta-1,3-N-acetylglucosaminyltransferase 3)
- EXOC3 (exocyst complex component 3)
- FPGT (fucose-1-phosphate guanylyltransferase)
- AMZ2 (archaelysin family metallopeptidase 2)
- TRIM2 (tripartite motif containing 2)
- E2F4 (E2F transcription factor 4)
- DAXX (death domain associated protein)
- GM2A (ganglioside GM2 activator)
- ETV7 (ETS variant transcription factor 7)
- MAP2K5 (mitogen-activated protein kinase kinase 5)
- PRKACA (protein kinase cAMP-activated catalytic subunit alpha)
- TMEM74B (transmembrane protein 74B)
- CD81 (CD81 molecule)
- CEP83 (centrosomal protein 83)
- CD6 (CD6 molecule)
- DAG1 (dystroglycan 1)
- HAUS7 (HAUS augmin like complex subunit 7)
- CLTCL1 (clathrin heavy chain like 1)
- SOCS2 (suppressor of cytokine signaling 2)
- BCAT2 (branched chain amino acid transaminase 2)
- CACNB1 (calcium voltage-gated channel auxiliary subunit beta 1)
- SPDEF (SAM pointed domain containing ETS transcription factor)
- ASGR2 (asialoglycoprotein receptor 2)
- CENPC (centromere protein C)
- NGRN (neugrin, neurite outgrowth associated)
- ARHGAP25 (Rho GTPase activating protein 25)
- CA12 (carbonic anhydrase 12)
- FBXL12 (F-box and leucine rich repeat protein 12)
- DCTN3 (dynactin subunit 3)
- ANKRD12 (ankyrin repeat domain 12)
- ARTN (artemin)
- COBLL1 (cordon-bleu WH2 repeat protein like 1)
- APOC4 (apolipoprotein C4)
- ADGRE5 (adhesion G protein-coupled receptor E5)
- ATF6 (activating transcription factor 6)
- LINC00652 (long independently transcribed non-coding RNA 652)
- DUSP4 (dual specificity phosphatase 4)
- ARID5B (AT-rich interaction domain 5B)
- CALR (calreticulin)
- BNC2 (basonuclin zinc finger protein 2)
- DENR (density regulated re-initiation and release factor)
- DUSP3 (dual specificity phosphatase 3)
- LSR (lipolysis stimulated lipoprotein receptor)
- VPS28 (VPS28 subunit of ESCRT-I)
- CRB1 (crumbs cell polarity complex component 1)
- ABLIM1 (actin binding LIM protein 1)
- ARID1A (AT-rich interaction domain 1A)
- STAT5B (signal transducer and activator of transcription 5B)
- CDHR1 (cadherin related family member 1)
- ERLIN1 (ER lipid raft associated 1)
- GPRC5B (G protein-coupled receptor class C group 5 member B)
- EP300 (EP300 lysine acetyltransferase)
- SLC35F6 (solute carrier family 35 member F6)
- RAB27A (RAB27A, member RAS oncogene family)
- CNTLN (centlein)
- HADHB (hydroxyacyl-CoA dehydrogenase trifunctional multienzyme complex subunit beta)
- EMX1 (empty spiracles homeobox 1)
- AHSP (alpha hemoglobin stabilizing protein)
- SATB1 (SATB homeobox 1)
- CACYBP (calcyclin binding protein)
- GABRA4 (gamma-aminobutyric acid type A receptor subunit alpha4)
- ACTB (actin beta)
- ABCF3 (ATP binding cassette subfamily F member 3)
- RAB21 (RAB21, member RAS oncogene family)
- BRCA2 (BRCA2 DNA repair associated)
- BUB1 (BUB1 mitotic checkpoint serine/threonine kinase)
- BTG3 (BTG anti-proliferation factor 3)
- CAPRIN1 (cell cycle associated protein 1)
- CD40 (CD40 molecule)
- CBFA2T2 (CBFA2/RUNX1 partner transcriptional co-repressor 2)
- TGFB1 (transforming growth factor beta 1)
- CLN3 (CLN3 lysosomal/endosomal transmembrane protein, battenin)
- HMG20B (high mobility group 20B)
- AKT2 (AKT serine/threonine kinase 2)
- EML3 (EMAP like 3)
- TNIP1 (TNFAIP3 interacting protein 1)
- GNG5 (G protein subunit gamma 5)
- DNAJB5 (DnaJ heat shock protein family (Hsp40) member B5)
- ATP2A3 (ATPase sarcoplasmic/endoplasmic reticulum Ca2+ transporting 3)
- C6orf62 (chromosome 6 open reading frame 62)
- CSGALNACT2 (chondroitin sulfate N-acetylgalactosaminyltransferase 2)
- SKIC2 (SKI2 subunit of superkiller complex)
- DSG2 (desmoglein 2)
- COPS8 (COP9 signalosome subunit 8)
- DDR2 (discoidin domain receptor tyrosine kinase 2)
- ARPP19 (cAMP regulated phosphoprotein 19)
- ERG (ETS transcription factor ERG)
- CALM1 (calmodulin 1)
- HNRNPU (heterogeneous nuclear ribonucleoprotein U)
- BCLAF1 (BCL2 associated transcription factor 1)
- CGREF1 (cell growth regulator with EF-hand domain 1)
- DAAM2 (dishevelled associated activator of morphogenesis 2)
- CR2 (complement C3d receptor 2)
- ADGRB3 (adhesion G protein-coupled receptor B3)
- FAM114A2 (family with sequence similarity 114 member A2)
- DEGS1 (delta 4-desaturase, sphingolipid 1)
- ASCL1 (achaete-scute family bHLH transcription factor 1)
